# BRD8

Organism: Homo sapiens
Source: Harmonizome dataset LINCS L1000 CMAP CRISPR Knockout Consensus Signatures
Set type: gene perturbation
Association: gene-gene associations by differential expression of gene A following perturbation of gene B
Measurement: gene expression by L1000 assay

bromodomain containing 8. The protein encoded by this gene interacts with thyroid hormone receptor in a ligand-dependent manner and enhances thyroid hormone-dependent activation from thyroid response elements. This protein contains a bromodomain and is thought to be a nuclear receptor coactivator. Multiple alternatively spliced transcript variants that encode distinct isoforms have been identified. [provided by RefSeq, Jul 2014] (NCBI Entrez Gene Database, 10902)

Increased expression (250):
HSPB1, CD9, ADIRF, AMIGO2, NEDD9, CCL5, SIK1, DNAJB2, TBX3, MMP12, HTRA1, IFI27, MMP9, MMP1, TSPO, IGFBP2, ADAMTS1, BHLHE41, CDH1, OPTN, GPNMB, IL1B, AQP3, MVP, FXYD3,
CXCL13, TXLNA, JAG1, CXCL5, GPR137B, MLPH, MFAP3L, SDC4, PHLDA2, LAMC2, GPX2, KRT14, RND3, ENAH, LEFTY1, TFPI2, CA12, SCGB2A2, OLFM4, SLC6A8, NT5E, IKBKE, KLRK1, PLAAT3, CTSD,
SORBS2, MAF, CLCN3, MYO6, CCN2, GRN, RELB, RNASET2, LBH, ITGA3, BAMBI, KLF4, CD3D, GPRC5A, CAMK2N1, PAPSS2, CXCL8, JCHAIN, CAPN3, CD81, GZMK, MYLK, HPGD, CST7, SH3BGRL3,
SLC18A1, PPDPF, BMP2, MME, CXCL2, TRIM29, AHNAK2, GPI, DDIT4, NDRG1, SLC31A2, IL7R, NEBL, FSCN1, IRF6, GATA3, CD8A, ATF3, PLAUR, PYGB, RNF167, ATP9A, GULP1, WDTC1, HSPB8,
CCL20, AUTS2, NFATC3, MMP7, RHOC, NDRG2, ADGRG6, RCAN1, AHNAK, CYP27B1, QPCT, FBP1, ZNF91, ELF3, GEM, BSDC1, CHEK2, CEACAM7, HOXC10, C2CD2, GALNT1, CYP4B1, BIRC3, SEMA3C, MYO1E,
ABHD4, TP63, MX1, RIPK4, CDH17, DEGS1, ECM1, HSPA2, MIA, COXFA4L2, TMEM45A, DSP, SLC12A2, NVL, PRAME, ARL4C, AVPI1, THBD, NBR1, TCN1, ASB9, PTGES, CHMP2A, MICAL1, PSAP,
CRYBG1, JAM3, KRT15, SFXN3, CAV1, SGK1, GSDMB, NKG7, DENND1B, TBX2, PDZK1IP1, VEGFA, SRGN, AKAP12, LIMCH1, APOL1, RPS6KA2, VWA5A, SRC, LTBP2, BCL3, LTB, ZMYND8, CSF2RB, ALDH3B1,
IGFBP6, TSPAN1, PIGR, MYH11, BPHL, KRT18, IL32, NR4A1, ALDH5A1, NOTCH1, JUP, PEBP1, LY75, DDAH2, KCNJ2, SPATA20, NKX3-1, TIAM1, FAXDC2, QSOX1, TOB1, SERINC5, ADM, IDS, RRAS,
ZNF264, CDKN1A, KLK10, SHB, ZNF580, CAPN2, WBP2, OASL, IL6R, KIAA0930, GZMA, AKAP9, BPGM, VGLL4, CYB5R1, S100A10, MCOLN1, POLDIP2, LMNA, CTBP2, P4HA1, BLNK, FIS1, ELF5, PPP3CA,
MYCL, NOL3, MYH9, CXCL1, NME3, RHBDF1, HLA-DRB1, CXCL3, TPP1, STAP2, PABPC4, WFDC1, PRKACA, SCPEP1, PLXNA1, POU2AF1, EHF, MT1X, TOX3, CCR5, PLA2G7, TCF7, ABCA8, WDR13, CRYAB

Decreased expression (249):
PCP4, ARID4A, BMP4, SUB1, SCG5, KLHL23, LRIG1, CASP2, CPE, SC5D, CDC25B, GPC3, SLC1A3, NMU, POSTN, ANXA3, DCK, PROM1, REEP1, AGT, TMEM267, HHEX, GRIA2, DHRS2, APOB,
FGG, APOA2, ATAD2, F3, SOX11, COQ8A, BCAT1, PCLAF, CPVL, GNAS, BEX1, AKR1C3, CA3, TIMM9, MEN1, AFP, SNAP25, SSBP2, LOX, PTP4A3, POLE2, GLUL, PITX1, CDKN3, AGPAT5,
ASCL1, OLFM1, EZH2, PTN, CDKN2C, PTPRG, RAD51AP1, LGALS13, GINS2, SKP2, FBXO5, MELK, RELN, APOA1, HMGCS1, OIP5, MECOM, C4BPB, KIF23, MATN2, CLGN, MAD2L1, E2F8, ALB, CCNA2,
SPC25, SPRY1, RRM2, NXN, NUP160, CDC7, VCAN, CHN1, DLGAP5, PLAAT1, RPA3, GTF2A2, FASTKD3, SGCG, ACSL4, RPRD1A, CRY1, SORL1, RAB5IF, ZBTB18, FANCI, WASF1, IMPA2, ATP1A2, AHSG,
ABAT, BCAP29, GGH, CCNB2, TRMT61B, SPARCL1, DSCC1, CCND2, MT3, TMSB15A, KIF14, LMNB1, ZDHHC6, APOC3, SELENOP, ASPH, B3GALNT1, PCSK1, DPYD, PSRC1, FHL1, KIF20A, HS2ST1, RCHY1, HSPA14,
PSIP1, COMMD10, SPTSSA, PLOD2, FGF14, DBF4, EHBP1, PSMA3, KCNK3, SPON1, PDZD2, TTK, SOCS5, DPY19L2P2, PAIP1, ALDH1A2, PRELID3B, TXNDC9, C1D, DLD, MTRR, SRSF7, NR1D2, STMN1, GFAP,
CD99, TMEM38B, PNN, IDI1, MYL2, TTN, TMEM126B, SLC2A5, DEK, CYTH1, SH3GL2, AURKB, RAD51C, MACROH2A1, USP1, PLPPR1, CTNNA2, SELENOT, GPX3, SRSF1, HSF2, SLBP, GSTM3, MRPL13, FABP7,
FBXO11, CGRRF1, CRYZ, PEG10, MSH2, BMI1, RUNX1T1, STMN2, DONSON, AMD1, UBP1, DDIT3, PGAP1, CCNE2, MRPS30, NAMPT, PDLIM3, ECHDC1, DPT, ACAD8, MFAP4, ST6GAL1, GAP43, PBK, EPCAM,
GLCE, PRIM1, CP, GYG2, CD302, IRAK1, KHDRBS3, PAXIP1, FKBP5, NUSAP1, MED28, TRAPPC4, NR2F1, RCBTB1, SELENOF, CDC42, PAX6, MPPED2, NIPSNAP2, ELN, NTAQ1, DDX46, NR3C1, ASTN1, CADPS2,
IPO5, PRMT3, MRPL36, MCM2, COQ2, PCNX4, TNFSF13B, ZBED8, PODXL, FNDC3A, MRPL22, PLXDC1, MCM6, CSPG5, CNTN1, TCERG1, EIF4E, MARCHF7, SUMO3, CSRP2, TARDBP, PPM1B, PKIA, CCNC

Link: https://ncbi.nlm.nih.gov/gene/10902
